Organism: Homo sapiens
Source: Enrichr library L1000 Kinase and GPCR Perturbations
Set type: genes differentially expressed after knockdown, knockout, mutation or overexpression of the named gene
Resource: https://clue.io/

Up-regulated or higher (300):
AAK1, ACSM1, ADAMTS13, ADARB2, ADISSP, ADRA2C, AFDN, AGRP, ANKRD2, APEX2, APH1B, APOO, ARFGAP3, ARHGAP4, ARMH3, ARNT, ASIC3, ATP11A, ATP1B2, AVPR1A, AVPR2, B9D1, C22orf31, C2orf42, C3orf36,
CASP2, CASS4, CBS, CCAR2, CCDC40, CCDC82, CCL25, CCR3, CDC42EP1, CDKL5, CFAP74, CHRNA4, CHST5, CHST8, CLINT1, CLXN, CNOT2, COL17A1, COQ4, CRACDL, CRYBB2, CRYZ, CTAGE11P, CXCR2, CXXC1,
DAB1, DDX56, DIS3, DNAH9, DNAI7, DPH5, DSG2, DTWD1, DTX3, DYNC2I1, DYNC2LI1, E2F2, ECSIT, EDC3, EFNA2, EI24, ELAC1, EPCIP, EPN3, ERAP2, ESPN, FAM120A, FASTKD3, FBXO22, FBXO24,
FBXW4P1, FCN1, FEZ2, FGF20, FGF22, FHL5, FKBP14, FKBPL, FLNB, GABRB2, GATA3, GCKR, GDAP1, GDF5, GJA8, GMDS, GNB1L, GPR32, GPSM3, GRIA4, GRID2, GRM5, GUCY2D, HAP1, HCG4B,
HES2, HIGD2A, HIPK3, HNRNPA0, HNRNPDL, HOXA2, HOXA3, HRC, IFNA10, IFT56, IKZF1, IL12RB1, IL9, INHBC, INSL6, IQCK, JAK3, KAT2A, KCNA10, KCNE1, KCNK15, KHNYN, KIT, KLHL28, KRT19P2,
KRT34, KRT37, LHX5, LOC145678, LOC399491, LOC644450, LPA, LPAL2, LPCAT3, LRCH1, LRIT1, LRRC3, LUZP2, MAML1, MAP1A, MAPK4, MAPKAPK3, MAU2, ME2, MEF2C, MIP, MIR600HG, MKRN7P, MN1, MON1B,
MON2, MRNIP, MS4A2, MSLN, MYH13, MYH6, MYT1, NAXD, NDST1, NLRX1, NOS3, NOTCH1, NPY, NPY6RP, NR2E3, NRL, NUDT9, OGA, OR3A1, OR51E2, OR7C1, OTUD7B, OVOL2, PAFAH1B2, PCYT1A,
PCYT1B, PDE1C, PEMT, PEX5, PHC3, PHLDB1, PHLPP1, PMVK, POLL, POLR1HASP, POU2F3, PPEF1, PPIP5K1, PPP6R1, PPY2P, PRB4, PRDM8, PRDM9, PRKACA, PRY, PTPN7, PTTG1IP, PYROXD1, RAB25, RAC2,
RARS1, RBM28, RHBDL1, RMND5B, RNASEH2B, RPH3AL, RPL12, RPL23A, RPL23AP53, RPL27, RPL32, RPL41, RPLP0, RPS12, RPS15A, RPS18, RPS19, RPS23, RPS4X, RREB1, RRP8, RSL24D1, RSPH14, RUSC2, SACK1E,
SART3, SCN10A, SETD4, SF3A1, SGCD, SHCBP1L, SIRT5, SLC16A4, SLC24A1, SLC25A37, SLC35F5, SLC49A3, SLC6A11, SNX1, SOSTDC1, SOX2, SPAG4, SPATA6, SPPL2B, SPTLC3, SQOR, SREBF2, SRSF5, ST8SIA2, STMN3,
SULT1B1, TAF13, TARS2, TAS2R3, TAX1BP1, TBC1D12, TBC1D2B, TBCB, TBCD, TBX1, TMEM186, TMEM9B, TMPRSS5, TNNT2, TRBC2, TRIM32, TRIM68, TRIM9, TSC2, TSFM, TTC1, TTLL7, TTYH1, TUB, TUBAL3,
TUBGCP5, TWNK, UBE2G2, UBQLN3, ULK4, UNC5C, UQCC1, USE1, UTP14A, VAMP4, VGLL1, WDR45B, WDR74, WNK1, WRNIP1, ZBTB17, ZC3H7B, ZNF154, ZNF23, ZNF235, ZNF446, ZNF500, ZNF696, ZPR1P1, ZSCAN9

Down-regulated or lower (300):
AAGAB, AARS1, ACADL, ACTL6B, ADAM11, AGFG2, AGL, AGTR1, AKAP5, AKT3, ALDH8A1, ALLC, AMACR, ANKLE2, ANTXR1, ARHGEF3, ARPP19, ATP6V1D, AVIL, BFSP2, BLVRA, BMI1, BMP8A, BMP8B, BMPR1A,
BNIP3, BRDT, C2orf72, CA5B, CAPN11, CBR1, CBX2, CBX5, CCL17, CCNF, CD8B, CDC25A, CDIPT, CDK10, CDKN2D, CEACAM21, CHD7, CHKA, CLIC4, CLSTN3, CLTC, CNGB1, CNMD, COX16, CPNE3,
CPS1-IT1, CPSF1, CRBN, CREB1, CSN2, CYP3A4, CYP3A43, CYP7B1, DCTN2, DEF8, DENR, DIABLO, DKFZP434A062, DLG1, DNAJC7, DRD2, DSTNP2, DTNB, EDN1, EGLN2, EIF5, EMC3, ENSA, EPHX3, EPO,
FEZ1, FGFR1, FLJ20712, FLT3LG, FRMD1, FSD1, GCNT3, GDF15, GLUD1, GNAS, GORASP1, GPATCH4, GPR19, GPR3, GRM1, GSN-AS1, GSTP1, GTF3C4, H1-4, H2AC15, H2BC10, H2BC6, H3C1, H3C2, H4C1,
H4C2, H4C6, HCN2, HDGFL3, HIGD1B, HLA-DQB2, HOOK2, HRH3, HSD17B3, HTR4, IFNW1, IGHG1, IKZF2, ILK, ILRUN, INTS5, ITFG1, ITGB5, IVNS1ABP, KANSL1L, KCNC4, KCNK13, KDELR2, KDM5A, KHDC1L,
KLHDC10, KLHL20, KLK13, KLRD1, LAP3, LATS1, LGALS14, LIM2, LIN7B, LMOD1, LMTK2, LOC100129648, LOC100507164, LRRC2, LRRFIP2, MAFB, MAGEC3, MATN4, MBNL3, MCM4, MEPE, MFSD11, MFSD12, MID2, MIER2,
MINK1, MNT, MORF4L1, MTNR1B, MYLK, NAE1, NAGPA, NCOA3, NCR3, NDUFB6, NEFL, NOD2, NOS1, NPAT, NR1H2, NR2F2, NRBP1, NRIP1, NSMF, NTN3, NUDT7, NYX, OIP5, OPRD1, OSBP,
OXCT2, PAGE1, PAIP1, PAK3, PAN2, PAX7, PCDHA10, PCDHGB5, PEX1, PHF20L1, PIP5K1C, PKNOX1, PLCB2, PLCH1, POR, PPIG, PPP1R2C, PPP2R5C, PPP4R3A, PROP1, PROZ, PSMB1, PSMB10, PSMB2, PSMD7,
PTPN1, PYCR1, RAB1B, RAB2A, RAB6A, RABGAP1, RABL6, RAP2B, RASA4, RBBP9, RBP3, RC3H2, RCVRN, RDH8, REST, RFPL1S, RHBG, RIF1, RNF186, RNF32, RNPEPL1, RPS10, RPS13, RPS29, RTCA,
SCARA3, SEMA6A, SF3B2, SIK2, SIKE1, SLC12A9, SLC19A4P, SLC1A4, SLC35A3, SLC35B1, SLC39A9, SLC44A1, SLC4A1AP, SLC9A5, SLC9D1, SMCP, SORT1, SOS1, SPATS2L, SPTBN2, SQSTM1, STK25, STK38, SUZ12, TAF6,
TAS2R7, TBC1D15, TBC1D22B, TBX5, TCL6, TEX28, TFDP3, TICAM1, TM2D3, TMEM127, TMEM185B, TMEM254, TRAV8-3, TRBV10-2, TRIP11, TRPC1, TSKS, TSNAX, TSPAN1, TSR2, TUBA3C, TUBB7P, TUBD1, TUT7, UBASH3A,
UBE2V2, UNC50, UPK1A, VAV1, VENTX, VGLL4, VPS51, VPS54, WASHC5, WDR59, WDR62, WNT6, YIPF4, YJU2, YY2, ZBP1, ZDHHC13, ZGPAT, ZKSCAN1, ZNF132, ZNF273, ZNF334, ZNF701, ZNF79, ZWILCH

Set: FER knockdown 96h MCF7
